# CRCGN010_HEPG2_24H:A18

Organism: Homo sapiens
Source: Harmonizome dataset Carcinogenome Chemical Perturbation Carcinogenicity Signatures
Set type: small molecule perturbation
Association: gene-small molecule perturbation associations by differential expression of gene following small molecule perturbation
Measurement: gene expression by L1000 assay

hexachlorobenzene 0.06 um perturbation at 24 h in HEPG2 (Carcinogenome)

Increased expression (23):
CXCL2 BACE2 P4HTM UBQLN2 MAP7 LOC122526780 CYCS NUDT9 TATDN2 IKBKE MYLK DENND2D STK10 EVL LCN2 AMDHD2 MTERF3 DYNLT3 RAB21 GARRE1 STXBP2 UFM1 CREG1

Decreased expression (19):
- ZNF586 (zinc finger protein 586)
- CDC20 (cell division cycle 20)
- PCNA (proliferating cell nuclear antigen)
- OXA1L (OXA1L mitochondrial inner membrane insertase)
- THAP11 (THAP domain containing 11)
- SLC35F2 (solute carrier family 35 member F2)
- DHRS7 (dehydrogenase/reductase 7)
- IARS2 (isoleucyl-tRNA synthetase 2, mitochondrial)
- NUP85 (nucleoporin 85)
- HSD17B11 (hydroxysteroid 17-beta dehydrogenase 11)
- PDHX (pyruvate dehydrogenase complex component X)
- ST6GALNAC2 (ST6 N-acetylgalactosaminide alpha-2,6-sialyltransferase 2)
- HACD3 (3-hydroxyacyl-CoA dehydratase 3)
- CCNB1 (cyclin B1)
- SCAND1 (SCAN domain containing 1)
- PUF60 (poly(U) binding splicing factor 60)
- MAGEA2B (MAGE family member A2B)
- RALA (RAS like proto-oncogene A)
- PPP2R5E (protein phosphatase 2 regulatory subunit B'epsilon)
